Experiment: E2F2 KD MOUSE GSE24594 CREEDSID GENE 474 UP
Species: Mus musculus (genes given as human orthologs)
Database: ChEA3 benchmark signatures
Content: genes that go up after a single transcription factor is knocked out, knocked down or overexpressed (GEO study)

Genes (248):
CLIC4, RPL19, SAT1, SAA2, ATP5F1B, CNMD, SLC38A2, LTBP3, CLDN3, CLDN8, F2R, LGALS3BP, RAB25, RUVBL2, IPO7, TMEM176A, TXNDC12, RB1, RPL8, STAT1, DAZAP2, NFKBIA, VPREB1, CD52, NSUN2,
EEF2, BRIX1, PTMA, SELENOP, RPL7A, SERP1, PARP9, NUDT4, BNIP3, HSP90AB1, EIF4B, PSMB9, LTF, CTNNB1, IFIT1, GDPD3, JCHAIN, RPL4, RSAD2, METTL9, CFD, ANXA1, MIF, B2M, ACTB,
NEDD4, TOB1, EIF4A1, CCNB1, SLC6A15, SUB1, RPL34, RPL22L1, CYRIB, RPL6, MCM7, EMC2, SLC15A2, PDLIM3, TIPIN, EPPK1, CLK1, COPS3, H2BC13, HSPB1, MET, CDC42, TFPI2, SNU13, LAP3,
TGFB3, NAP1L1, IFIT2, C1QB, IFITM3, MDH2, FADS1, PSME2, SAMM50, CXCL10, VPS28, SLC38A1, ISYNA1, CCNI, PRDX6, MRPL30, CYC1, RHOQ, MRTO4, PSMD12, MCM6, LGALS9, ACTR3, COX6C, CAV1,
CEACAM1, RPL27A, PSMB8, H3-3B, UBALD2, NHP2, HSPD1, RBM3, SMARCD2, DDX1, IGFBP2, CD164, CCT2, BASP1, ISG15, PSMA6, PINK1, DAP3, RPL3, KRT8, TARS1, OAZ1, BST2, CCT6A, GAS5,
CSN2, EIF3D, PABPC1, EIF3F, EIF3C, RTP4, KRT18, GPX4, TRPS1, CDC50B, DCN, GDI2, CTSH, XRCC6, C1QBP, EBAG9, PSMA5, MAGOH, PRTN3, RPL7, ETS2, ITGA6, IMPDH2, BTF3, RPL13A,
H2AZ1, TES, TAGLN2, RPL23A, PARK7, SAA1, COX5A, H1-0, PAICS, ACOT1, ATP1B3, RPS23, ATXN10, GBP2, FBL, TAF9, FYRD1, HSP90AA1, ITM2B, MYC, SNRPE, PRMT1, NCALD, TUBA1B, HNRNPD,
RAD21, C4B, IDH3G, EIF3G, RPS5, ACTG1, RPL36AL, HNRNPA1, CCT5, EIF3E, SLC25A5, APOE, RPLP0, SAP30, MFGE8, CSRP1, MT2A, BTG1, SNHG6, MED30, TOPBP1, BEX1, USP18, CDT1, CACYBP,
ZBED5, DCAF13, RPL36A, PCBP2, EGLN3, POLR1D, NEDD8, CCN2, DEGS1, MORF4L1, TUBA1A, RANBP1, NDUFB9, CXCL9, RPL11, MT1A, CST3, SYPL1, COQ7, GSTA4, GLYCAM1, NPM1, CAPZB, LRRC59, UBR5,
SLPI, ATP5MC2, TMEM176B, EIF3H, SNX17, PPIA, RSL1D1, GJA1, OAS2, EIF3I, POSTN, NDRG1, CDC20, SMPDL3B, TMSB4X, KRT19, ERO1A, GOLPH3, EIF5A, CSN1S2AP, PAIP2, GBP3, POLR2K
